Organism: Homo sapiens
Source: Enrichr library LINCS L1000 Chem Pert
Set type: genes differentially expressed after treatment with a drug or compound
Resource: https://clue.io/

Up-regulated or higher (110):
DNMT3L HFE DPT TRIM13 AKR1C2 PTPRO CARD10 APEH HIC2 ATXN2L CDHR1 CRTC3 GRM4 SMC1A CDH3 CXCL9 FSCN1 HSD17B2 ADAM20 CCDC144A EPAS1 ANKRD12 ADA HEXIM1 AP3S2
EPN2 DUSP22 COMMD4 KCNN4 CASP6 CSHL1 ASMT PTGDR DCAF11 COTL1 APOE KIF18B CD81 CLPX FBXL6 AASS ACTL7A CCNA2 CLN3 PKP3 MAP3K11 ARHGEF3 CHN2 ADH5 CASP10
CCL25 CORT NEUROG3 C2CD5 SNCA POLD4 GNA11 HNRNPH3 EHD1 TTC23 NVL NRP2 PROS1 EXD3 CBLL1 CLEC1B GRID2 RPS6KA1 ALDH9A1 ACO2 TRIM2 CACNB2 ARHGAP35 BNC2 CACNA1D
MPC2 MNAT1 CRY2 MAIP1 JPT2 RETREG2 ACOX1 CDC14A EHD3 ACSF2 AMOT CRB1 NOTCH1 PLS1 CREM JUN DENR TAX1BP1 C5 ERLIN1 DSG2 CREB1 ASRGL1 DCAF10 EP300
GDI2 FDFT1 GHR CDC45 USP14 CASKIN2 ZSCAN12 HLF DDX18 CORO2B

Down-regulated or lower (92):
ACOT7 ACTB ADCK2 ADGRE3 ADRB2 AEBP1 ALOX12 ALOX12B AMD1 ANKHD1 ANKLE2 ANXA3 AP1M2 ARID4A ARL1 ARRB2 ATP6V1D AURKA BCKDHB BCL6 BMP1 BRAP C14orf93 C8A CACNA1I
CAPN1 CCL18 CCPG1 CD164 CDC16 CES3 CFLAR CHRNA5 CNOT4 CREB3L1 DDOST DDX5 DEGS1 DNAI2 DOT1L DTNB EED EID1 ELAVL4 ESRRA FAM120A FOLH1 FTCD GFI1B GFRA2
GPX7 GUCY1A2 H2AC4 H2AC6 H2AC8 HHLA1 IARS2 IER3IP1 IGFALS IGFBP1 IGFBP2 IGFBP6 JMJD6 KRT10 LAMA4 LCK LHCGR LMX1B LOC1720 LSR MBD3 NENF NRG1 NSUN6 NUDT21
PHC1 PKLR PLEKHH3 PTPN21 PTPRK REEP4 SACK1E SMC4 SOX11 STAT5B TIMM17B TMA16 TXNL4B WNT7A WSB2 YRDC ZKSCAN5

Gene list: CPC005 HT29 24H-thioridazine hydrochloride-10.0
